Organism: Homo sapiens
Source: Harmonizome dataset Tahoe Therapeutics Tahoe 100M Perturbation Atlas
Set type: drug perturbation
Association: gene-drug perturbation associations by differential expression of gene following drug perturbation
Measurement: gene expression by RNA-seq

Increased expression (100):
AKAP12, ITPR2, IMMP2L, THSD4, AFF3, MCL1, PDE4D, POTEF, MDGA2, KCNMA1, TANC2, YBX3, ATXN1, GBE1, WWOX, PDE10A, PRELID2, MTHFD1L, HMGA2, RIMS2, SHANK2, DOCK5, AGAP1, PRH1, AEBP2,
RAD51B, FMNL2, PITPNC1, EIF4G3, ZSWIM6, HIVEP2, FNDC3B, TPM3, RABGAP1L, PRKCE, PDLIM5, EXOC4, CSGALNACT1, TRIM9, INTS6, NLGN1, RYR3, HOMER1, BRD2, DST, DIAPH2, ERO1A, MBD5, EEF1A1, ATP11A,
EGFR, EGR1, NEK10, SCD, ANKS1B, CACNA2D1, RPL3, SVIL, TAPBP, ZCCHC7, IFI6, VPS13B, HSPA8, ERC1, TTC28, SUPT3H, VCL, EPAS1, BNC2, ERRFI1, TPM2, ASAP1, VMP1, MACF1, GPATCH2L,
EPC2, ROBO1, FOS, TIAM1, MCTP1, PMEPA1, RERE, ZNF407, APLP2, PPFIBP1, SHC1, HSP90AA1, MAGI2, WDR27, GOLGB1, LPP, SFPQ, HNRNPC, NHS, RPS7, NTSR1, FHIT, HDAC4, OSMR, LRBA

Decreased expression (100):
- TXNRD1 (thioredoxin reductase 1)
- HSPA5 (heat shock protein family A (Hsp70) member 5)
- PTMA (prothymosin alpha)
- PABPC1 (poly(A) binding protein cytoplasmic 1)
- VIM (vimentin)
- TFPI2 (tissue factor pathway inhibitor 2)
- HSP90B1 (heat shock protein 90 beta family member 1)
- GAPDH (glyceraldehyde-3-phosphate dehydrogenase)
- KDM3A (lysine demethylase 3A)
- RTN4 (reticulon 4)
- PHIP (PHIP subunit of CUL4-Ring ligase complex)
- STAT1 (signal transducer and activator of transcription 1)
- RPLP1 (ribosomal protein lateral stalk subunit P1)
- OGA (O-GlcNAcase)
- ZFR (zinc finger RNA binding protein)
- CAPZA1 (capping actin protein of muscle Z-line subunit alpha 1)
- MYL12B (myosin light chain 12B)
- KPNB1 (karyopherin subunit beta 1)
- RPL35A (ribosomal protein L35a)
- TOP2A (DNA topoisomerase II alpha)
- TMSB10 (thymosin beta 10)
- NFE2L2 (NFE2 like bZIP transcription factor 2)
- XPO1 (exportin 1)
- CALM2 (calmodulin 2)
- CAVIN1 (caveolae associated protein 1)
- NCAPD2 (non-SMC condensin I complex subunit D2)
- MKI67 (marker of proliferation Ki-67)
- WSB1 (WD repeat and SOCS box containing 1)
- MORF4L2 (mortality factor 4 like 2)
- PGK1 (phosphoglycerate kinase 1)
- PPP2R5E (protein phosphatase 2 regulatory subunit B'epsilon)
- MARCHF4 (membrane associated ring-CH-type finger 4)
- GOLGA4 (golgin A4)
- MYL12A (myosin light chain 12A)
- PPFIA1 (PPFI scaffold protein A1)
- RPL12 (ribosomal protein L12)
- TRIO (trio Rho guanine nucleotide exchange factor)
- EIF1 (eukaryotic translation initiation factor 1)
- LDHB (lactate dehydrogenase B)
- CSDE1 (cold shock domain containing E1)
- GNAS (GNAS complex locus)
- LMAN1 (lectin, mannose binding 1)
- PRRC2C (proline rich coiled-coil 2C)
- YWHAB (tyrosine 3-monooxygenase/tryptophan 5-monooxygenase activation protein beta)
- RAD21 (RAD21 cohesin complex component)
- RPS8 (ribosomal protein S8)
- RPL23 (ribosomal protein L23)
- ACTR2 (actin related protein 2)
- ARPC2 (actin related protein 2/3 complex subunit 2)
- RPL19 (ribosomal protein L19)
- TPT1 (tumor protein, translationally-controlled 1)
- FBXO11 (F-box protein 11)
- SLC25A36 (solute carrier family 25 member 36)
- MARCHF6 (membrane associated ring-CH-type finger 6)
- RPLP0 (ribosomal protein lateral stalk subunit P0)
- MIS18BP1 (MIS18 binding protein 1)
- ARL6IP1 (ARL6 interacting reticulophagy regulator 1)
- SPAG9 (sperm associated antigen 9)
- YWHAZ (tyrosine 3-monooxygenase/tryptophan 5-monooxygenase activation protein zeta)
- SRP72 (signal recognition particle 72)
- SLC2A3 (solute carrier family 2 member 3)
- VDAC1 (voltage dependent anion channel 1)
- NAMPT (nicotinamide phosphoribosyltransferase)
- ARFGEF2 (ARF guanine nucleotide exchange factor 2)
- CCT4 (chaperonin containing TCP1 subunit 4)
- SMC4 (structural maintenance of chromosomes 4)
- CTTNBP2NL (CTTNBP2 N-terminal like)
- POLR2A (RNA polymerase II subunit A)
- MATR3 (matrin 3)
- RPS24 (ribosomal protein S24)
- H1-0 (H1.0 linker histone)
- MAP3K2 (mitogen-activated protein kinase kinase kinase 2)
- UBE2H (ubiquitin conjugating enzyme E2 H)
- TAX1BP1 (Tax1 binding protein 1)
- RAB1A (RAB1A, member RAS oncogene family)
- FTL (ferritin light chain)
- CANX (calnexin)
- RB1CC1 (RB1 inducible coiled-coil 1)
- BBX (BBX high mobility group box domain containing)
- SINHCAF (SIN3-HDAC complex associated factor)
- ARID2 (AT-rich interaction domain 2)
- ATP5F1B (ATP synthase F1 subunit beta)
- SRGAP1 (SLIT-ROBO Rho GTPase activating protein 1)
- BIRC6 (baculoviral IAP repeat containing 6)
- RPS6 (ribosomal protein S6)
- RBM39 (RNA binding motif protein 39)
- CDC27 (cell division cycle 27)
- GFPT1 (glutamine--fructose-6-phosphate transaminase 1)
- ZNF292 (zinc finger protein 292)
- RPS29 (ribosomal protein S29)
- KDM2A (lysine demethylase 2A)
- GARS1 (glycyl-tRNA synthetase 1)
- CSE1L (chromosome segregation 1 like)
- RPL38 (ribosomal protein L38)
- CCND2 (cyclin D2)
- SMCHD1 (structural maintenance of chromosomes flexible hinge domain containing 1)
- RNF169 (ring finger protein 169)
- SBNO1 (strawberry notch homolog 1)
- SPRED2 (sprouty related EVH1 domain containing 2)
- WDR45B (WD repeat domain 45B)

Gene set: Aliskiren_NCI-H23
Aliskiren perturbation in NCI-H23 cell line (Tahoe Therapeutics)
